Set: BRD-A87137733_GSK-690693_BT20_3_h_1.11_um
Species: Homo sapiens
Database: Harmonizome dataset LINCS L1000 CMAP Signatures of Differentially Expressed Genes for Small Molecules
Set type: small molecule perturbation
Association: gene-small molecule associations by differential expression of gene following small molecule perturbation
Measurement: gene expression by L1000 assay

Increased expression (26):
- ABCA8 (ATP binding cassette subfamily A member 8)
- ADAMTS1 (ADAM metallopeptidase with thrombospondin type 1 motif 1)
- ALDH1A3 (aldehyde dehydrogenase 1 family member A3)
- ARID5B (AT-rich interaction domain 5B)
- ATF3 (activating transcription factor 3)
- CCNG2 (cyclin G2)
- CEBPD (CCAAT enhancer binding protein delta)
- CHIC2 (cysteine rich hydrophobic domain 2)
- CXCL2 (C-X-C motif chemokine ligand 2)
- DEPP1 (DEPP autophagy regulator 1)
- EFEMP1 (EGF-like fibulin extracellular matrix protein 1)
- ERBB3 (erb-b2 receptor tyrosine kinase 3)
- FST (follistatin)
- GATA3 (GATA binding protein 3)
- KRT19 (keratin 19)
- KRT5 (keratin 5)
- MAN1A1 (mannosidase alpha class 1A member 1)
- PDGFD (platelet derived growth factor D)
- PLAT (plasminogen activator, tissue type)
- SERPINA3 (serpin family A member 3)
- SERPING1 (serpin family G member 1)
- SFRP1 (secreted frizzled related protein 1)
- TACSTD2 (tumor associated calcium signal transducer 2)
- TGFBR3 (transforming growth factor beta receptor 3)
- TMT1A (thiol methyltransferase 1A)
- TUBA1A (tubulin alpha 1a)

Decreased expression (10):
CHN1, MMP3, MSLN, CALML4, ADM, GATA2, 1060P11.3, GCNT3, PRDX2, SLC16A3
